Organism: Mus musculus (genes given as human orthologs)
Source: Harmonizome dataset GEO Signatures of Differentially Expressed Genes for Transcription Factor Perturbations
Set type: transcription factor perturbation
Association: gene-transcription factor associations by differential expression of gene following perturbation of transcription factor
Measurement: gene expression by microarray

Increased expression (788):
TGFB1I1, PAPSS2, SLC35A2, PRRC1, CASP7, ANXA3, TCERG1L, ANTKMT, CDH10, PLEC, EPHA7, IER3, ZNF260, GTF2A1, CD109, LRIG3, RWDD4, THBS1, OAT, APTX, KCNF1, RASA3, ZEB2, TOR1AIP1, PTPN14,
DPEP1, WNT9A, SEMA3E, FERMT2, BET1L, ZBTB4, ADGRL2, CRYAB, IFIT2, WDR6, ANXA2, SERINC3, FLT1, RBMS1, FILIP1L, ANXA1, ERC2, LRRN1, GRAMD2B, ARHGAP1, MARCHF8, PPP3CC, RAB11A, GSTO1, GDNF,
COL11A1, CCDC80, TTC28, STAG1, MICALL1, CD24, THSD4, MARCKS, ACTC1, SDCBP, DSP, NNAT, GPX8, ANKRD1, MAN1A2, ITGA5, SERPINE1, AP1S2, PDE5A, GAP43, MAPK6, LRRK1, GBP3, ZFAND6, ENDOD1,
QSOX1, DAP, AIF1L, MMD, AXL, RHOU, MEX3D, STK17B, CTPS1, CAAP1, SIK3, SUV39H1, CTTNBP2NL, FLNC, NAP1L2, UBE2D1, GPC4, PTBP3, TMCC3, MYL12A, ATP10D, VOPP1, PHLDA1, NOX4, ERBIN,
PRKD3, LAMB1, JAG1, CPNE2, PCDH18, SOX11, CCP110, IGFBP4, NAV1, PSMB10, STX5, CLU, KIF5C, AP1G1, PRM3, PPM1L, KLF6, CDK16, DIXDC1, TXNDC5, MOB4, SOCS5, TNC, PEA15, UGCG,
ACSL4, SH3YL1, ARPC5, PPFIBP1, TRIAP1, CAPN2, LOXL2, CTSC, PARP3, GAS1, FBLN2, ROCK1, ETV6, B3GNT9, ADAMTS5, DYNLT3, MMP2, VGLL4, BACH2, NOCT, VGLL3, PIP5K1A, ARL4C, PPIC, TGFB1,
MAGI2, PALM2AKAP2, CCDC88A, TMEM164, BDH1, LOX, CCND2, RAB2A, FBN1, PRICKLE1, SCARB2, STX2, MASP1, FLNB, RBM46, PDE4DIP, COL4A1, VWCE, SMAD1, RHOJ, DCBLD2, SAMD4A, CXADR, GSN, FKBP10,
SPECC1, RNASE4, WASHC5, HEXA, MBNL2, TSPAN7, GPC6, TPBG, GNAS, VCAN, TMTC3, TPM2, ADAM10, CDH13, MTHFR, HSPB8, HMGB3, BBX, PRKCE, SNX18, MED25, OSBPL5, EAF1, ZNF22, MARCHF3,
IL10RB, PROM1, JDP2, TOMM70, PDLIM5, PTPN12, RNF128, S100A6, CTTN, MAP4K5, SELENOW, PTPN11, ATP6V1D, CLCN5, RHOB, TMEM33, ARFIP2, NTS, DDAH1, CITED2, CNN1, TSC22D1, ADAMTS6, POLR1E, S100A10,
TGFB2, UBE2H, LRIG1, SYPL2, AMOTL1, MAGT1, FURIN, AP5M1, NRP1, ADAMTS2, MYH7, LBH, STX6, PALLD, MFSD1, PIP4K2A, THSD7A, DLG1, AMMECR1, TMEM128, SLIT2, CYP1B1, SYT11, ADAMTS1, CHSY1,
MEIS2, ECM1, MYO1B, LSP1, NNT, RAP1B, MAST4, VWA5A, SULT1D1P, NEDD4, ARHGEF7, FHL1, LPP, MMP3, ADAMTS4, NHLRC3, STAT1, CSF1, PHLDB2, SNX7, IRF2BP2, RPS6KA3, TRIB2, FABP5, PAPPA,
TSPAN6, EMX2, CSNK1G3, TPM1, ETV3, CPEB2, PCDHB15, PHC2, ZNF519, CITED1, SHROOM2, RPRM, ANXA5, ITGBL1, MVP, MCTS1, GABARAP, LTBP1, PTPRD, PCSK7, HSPA4L, GBP2, MFGE8, PCSK5, MINDY2,
TEK, CDK6, FAM107B, KIAA0319L, USP32, CCN1, SAG, SP8, STK4, LITAF, SEPTIN11, KLHL18, AKR1A1, BCL11A, MTMR6, KLHL30, BGN, PCYT1A, CDK17, AFAP1, P3H4, LATS2, CCN4, NOG, CTNND2,
PDS5B, PDZRN3, RO60, COMMD6, FOXD2, PIK3R3, GADD45G, COL1A2, SOX6, WDR45, FRG1, TMEM132A, ADK, NEXN, ENAM, TGFBI, DOCK5, SERPINF1, PID1, ARL4A, SERF1A, GHR, ZNF697, INTS6, IKZF5,
RAB2B, AVPR1A, KPNA4, KLHL6, PBXIP1, SRPK3, CHST11, PLAT, TCEAL9, DAB2, CDK14, TIMP1, SLC5A3, PRDX6, SLC7A6, ADAMTSL1, SGCE, CELF2, PLIN2, FKBP1A, BEND6, CH25H, BBS4, ARPC1B, SLC25A24,
PROCR, PLA2G4A, PTPRZ1, AKT3, PHLDB1, TBC1D1, NUAK1, UBE2E2, COL8A1, ACOT9, CP, SCD5, PRSS23, ERRFI1, PATJ, PLOD2, ISCA1, JPT1, ZNF175, HERC3, SERPINB9, B4GALT7, RUSC1, STX3, TCN2,
FYN, USP47, RAP1GDS1, SH3BGRL, MAP3K20, LZTS2, ACTA1, ANK2, CADM1, ZNF451, NEFM, ATP6V1H, HBEGF, PKP2, IL15RA, CREB3L2, ATXN7L3B, ACTR3, GRIA3, VASH2, YPEL5, TSPAN2, ADGRA2, CASK, GLS,
CYFIP1, ARHGDIB, TRIM56, COL7A1, DCUN1D4, TPP2, BNIP2, FBN2, DCLK1, AGL, GLIPR2, CDH2, SRGAP1, STMN2, KIAA0930, EREG, ST7, CD47, ZBTB18, NRP2, SEC23B, ITGB5, GLA, INPP5A, RNF19A,
HDAC7, TNFSF10, VAPB, GREB1, TAGLN, TOLLIP, OTUD1, ACTA2, SNRNP200, TAGLN2, TRAPPC10, CAMK2G, BCAR1, MARCHF7, MPRIP, ZNF521, SEC24D, FAT4, COTL1, ADAMTS12, APOC4, MIAT, TCF7L2, PAM, WDFY1,
IFI16, MEAK7, KLHL22, RGS17, FOS, TMX1, HMGA2, MFAP2, FEZ2, FAM76B, DRAM2, L3MBTL3, DCTN5, TAX1BP3, COL5A1, COL4A5, SOX9, XPNPEP1, TXNRD1, SLC5A8, DPYSL2, DUSP8, TBC1D8B, WDR1, PIP4P2,
MMGT1, CSRP1, UPK3A, TMEM200C, BCL2L11, ARFIP1, UBA1, SLC40A1, TMX3, ADAM12, FEZF2, ARPC2, GABRA2, TJP1, STXBP1, ZC4H2, PPP2R1A, TUBB6, TES, MAF, PCDHB7, UBA6, SPRED3, YAF2, ANTXR2,
UBASH3B, TNRC18, CALD1, TCEAL8, SFXN3, CRISPLD2, SNX33, CAP1, CSNK2A2, KDM6B, PCDHB16, MBD2, RIN3, CXCL1, WLS, MMP14, MEX3A, PMP22, HM13, RABL3, MYH9, RELT, ASXL3, EDIL3, RDH10,
DUSP5, PTGS2, KIF1B, LGMN, ARHGEF12, SEMA3B, MEX3C, KLHL9, LRIT2, ABCA9, MAP4K4, RBMS3, FOSL2, PHACTR4, GRB10, COL1A1, CTBP1, BTG1, AKAP13, SH3BGR, COL4A2, RND3, ID3, CAPZA1, FOXC1,
IQCJ-SCHIP1, PRCP, TIMP3, CREM, ITPRIPL2, SMIM3, PPP1R12A, COQ10B, IGFBP7, IMPA1, PLEKHG2, ZMIZ1, MALAT1, NIFK, FSCN1, VASH1, PSTPIP1, REEP3, IGFBP5, FNBP1L, DOCK4, BDNF, SAMHD1, KIF21B, TACC1,
NEK6, OTUD7B, RGS16, VIM, WNT4, DUSP14, ZDHHC2, BAG2, NUPR1, CSNK1E, GAL3ST4, MAK16, SPSB1, NBL1, DDX54, ATP6V1A, IGF2BP2, SHISA5, ACP2, PTPN21, GLI3, KLF7, VCPIP1, PSME1, TBL1X,
SPTAN1, MFSD2A, LHFPL6, KCTD10, NREP, SEMA5A, IKZF2, DNAJC10, WNT5A, MYH10, PRRX2, IFT56, TCF12, SORBS1, COPB2, ZBTB1, EHD4, MSN, ATXN1L, PHF3, HSPB2, EGFR, ZMYND8, FNDC3A, NDRG4,
CNTD1, CFAP53, PAWR, MBNL1, PGM2L1, ZFR, HSDL2, RBM20, PIK3C2A, PARD6B, DBN1, EIF5B, AHI1, WDR11, NOTCH2, TSC22D2, SEMA3D, USP14, KLRC1, RPL13, HBG2, PCDH19, TBCD, CREB3, SIRAL1,
ARRB1, ZYX, CGRRF1, RAB12, ALKBH5, SMAP1, SETD7, HACD1, TMED2, NDN, ANAPC16, CCR2, VPS26C, ATP2B1, GUSB, LRP1, CYLD, SERPINH1, LIPA, CPM, GABRE, CYB5R3, MLLT3, CARHSP1, DCTN6,
HS6ST2, VPS36, LYSMD3, ELFN1, MORC4, ODF1, SPRR3, WIPI1, OCIAD2, PDLIM2, FNDC3B, CCND1, SH3BGRL2, WDR26, EHD2, EMILIN1, STRIP1, FAM181B, MEF2A, ZHX3, COPS5, ZFAND3, ABCA5, ETS1, SLCO5A1,
TRIM47, CPNE8, MMP16, NABP1, ZBTB42, EBAG9, CD44, S100A1, KLC1, TSTD3P, ALDH18A1, NKAIN1, PPP3CA, AP3M1, ATL1, LPAR6, GMIP, NRIP1, SYAP1, CTSO, AIG1, PAFAH1B2, RELL1, PPP2R5B, ITGA7,
PDPR, LTBP2, BMP1, PARP11, SNAP23, THBS2, NDRG1, MXRA7, VPS33A, PCYOX1, ASRGL1, PCDH7, NKAPL, ARHGEF28, HES1, SCN2A, MLLT11, ALDH1L1, H2BC4, PDCD6IP, RUNX1, MEST, SLC30A7, EIF4EBP2, COL14A1,
OTUD6B, DNAJB4, NECAP1, EEIG2, AEBP1, CFL2, ZWINT, ARHGEF2, DYNC1LI2, RLIM, CHPF2, GSDME, SLC25A51

Decreased expression (783):
GCA, DUSP9, DNAJC15, TRIP12, ANKRD11, PYCR2, SLC11A2, HSD17B11, SIN3B, SAMM50, SSC4D, CANX, H3C1, FGF4, ERCC6L, SLC25A33, CDT1, SOAT2, PSMD7, PSMD9, SLC35D1, SCAMP1, CTBP2, MEN1, SP1,
UBE2D3, NOP56, RIMKLB, MTSS1, MRPL42, POMT1, ECEL1, TBX3, NCOR1, RNF17, TRH, TMEM41B, PRDM5, CCNB1IP1, AKAP19, ATAD5, B4GALT6, HUNK, DDX20, HNRNPD, NOP53, CLCN2, NAA15, SLC16A1, CRIPTO,
RNASEH2C, RPA1, PYCARD, PLPPR4, SRSF1, SLC29A1, LDHB, BNIPL, MCMBP, PTRHD1, AHCY, CCNE1, ATRX, MAP1LC3B, BTF3, CNPY2, SLC39A10, POLR1F, ETNK1, RESF1, IQGAP1, ZFX, RPS6KA1, EVI5, ALPL,
TET2, ERCC8, ENPP3, DOP1B, MIX23, LIPH, U2AF1, EZR, DTL, MRPS16, YTHDC1, SYNGR2, SRRM1, OLFML1, MCM7, KRTCAP3, MKRN1, DNM3, ZWILCH, SALL1, SLC3A2, TRAK1, CIT, SLC25A11, HSD17B12,
VRK2, SNHG1, UQCRB, POLA2, SET, COPS4, ATP5F1E, SLC26A6, MTCL1, PMM1, NUFIP2, CALCA, WWP1, STRADB, ZNF692, JAM2, LEFTY1, EQTN, COX8A, RAB24, CELF5, RABAC1, ALOX5AP, CD9, CLDN7,
SNHG7, TMEM147, GDF3, PDCD11, BCAP31, SUGP2, FCHO1, HIBADH, DGKE, PPP1CA, SEC61A2, ATP1B2, PDK1, PIERCE1, AKR1B1, UBASH3A, KAT2B, ASPM, DNMT3A, RAB26, TTN, RETSAT, PLA2G4C, PGLS, POLRMT,
CLSTN1, SUN1, CEP68, OBSCN, ZBTB40, PRRG3, ITPKA, ZIC5, KLF9, SIX1, USP11, STIM1, SLC25A36, CLPP, PKD2, SKP2, SH3GL2, EVC2, HEATR1, AASDHPPT, MTHFD2, SNHG4, ATF2, CHCHD1, UBQLN4,
ATP11B, CEP76, ACCSL, PIGF, RIOK3, EWSR1, WDR43, JARID2, GMPS, NPHS1, DEK, PLAGL2, CLDN3, YIPF4, HIP1R, LARP4, MPP7, GLUD1, ZNF729, AARD, REC8, ZCCHC4, MIS18BP1, TYRO3, BAAT,
UPP1, FAM135A, AP1G2, RFC4, CLEC1A, GPD2, SMPD4, SEPHS2, NASP, LRRC34, GAB1, FANCD2, ANLN, FOLR1, JMJD8, SENP1, INPP5D, MMRN2, RDX, SNHG8, ASS1, PIGN, NUP210, MSH6, TPX2,
MEGF8, SPINK1, RNF187, TAF1D, ABCB6, CHFR, DPPA4, MARF1, FDFT1, SLC75A1, RESP18, DDX39A, CAPN7, SGPP1, TBCA, TSPAN13, PPP2R5C, ANP32B, TPR, LAMA5, FZR1, RDH14, IQCB1, SMC2, SELENOT,
CDK1, FARP2, CHD6, PHC1, ATP11A, FUT9, MROH2A, HIGD2A, HADHB, PIPOX, MSH2, PTCH1, HIRA, UBR5, NOTUM, ATAD3A, GLO1, ZNRD2, CAPRIN2, ATP8A1, BCAM, MRPS17, NFX1, CYB5R1, BRD8,
BPTF, SEM1, NFU1, CABCOCO1, SPESP1, MAVS, CRTAP, ARL6IP1, SLC25A5, TET1, SALL4, ERLIN1, GAS7, SSTR1, UBE2S, SIMC1, DTYMK, UQCC6, GRIK5, SERBP1, BLTP1, CHKA, CCNT2, APLP1, MINDY1,
ZC3H8, NUCB1, PIGO, POP5, MND1, RYBP, ATF7IP2, EIF4A3, CDCA5, LAMC1, COPRS, FMR1NB, FNBP4, TUG1, SRSF3, ZNF598, HEATR3, RNF8, TMEM256, CHCHD10, DHX30, MELK, CACNA1S, SNRPG, VPS4A,
TOMM7, HSD17B10, BHLHE41, CDC25A, KMT5C, SLC49A4, UQCC1, BRAF, ATP9B, CEACAM1, COX6B2, CENPF, NEO1, KIF2C, MRPL19, JMJD7, TM7SF3, CECR2, FBLN1, TOPBP1, ANAPC5, PAX6, GPA33, PHF2, MSI1,
ZNF318, DVL2, ZNF267, UQCRC1, NDC1, SLC7A3, EPCAM, PALD1, KCNK5, SLC6A13, LRPAP1, GCN1, IDH3A, ATOX1, GSTP1, PDCD7, KRTCAP2, MTDH, DDX3Y, NAT2, MPI, XBP1, AASS, RPL13A, MUM1,
PDPN, RDH11, KRTAP4-1, TBX19, MTF2, TPD52, IRX4, LRWD1, PSME4, KBTBD8, GTF3C2, B3GNT7, NAT8B, HELQ, TTC39B, TOGARAM2, PRIM1, ARID1A, TXNIP, CIBAR1, RNASE2, DHX16, TCF7, CTPS2, RACK1,
ZNF746, POU2F1, CCDC18, CERS2, SYCE1, ST14, HINT1, SLC29A2, CCNF, ELOVL6, NODAL, AVPI1, ACP6, HOOK1, TMEM214, SFXN2, DPCD, BCKDHB, CDC7, LEFTY2, PSMA1, RABL6, SRSF2, GATA4, IPMK,
TMEM38B, VARS2, TLK1, SLC45A4, MTMR7, KCNK1, SYCE2, SLC9A8, RPS6KB1, LPCAT1, LIN7B, IGSF23, HNRNPR, VAX2, H3-3B, PRXL2B, TLR7, TMEM97, UBR7, USP7, LPGAT1, NDUFA10, DMTN, PTDSS2, RSBN1,
NIPAL3, PLEKHM1, FGD1, NECTIN2, KIF2A, LTBP4, MATR3, XKR8, QARS, HIC2, ABCB8, SCARA5, POLR1A, CLN3, ZNF292, B3GNT2, NR0B1, BRCA1, CBX7, BANF1, PRKAR1B, MIGA1, PINK1, PARD3, NUDT16L1,
IFT22, APOBEC2, MRPL2, PRSS42P, CDYL2, PPP5C, CGAS, NDUFS4, RANGRF, NOTCH4, ZSCAN10, AQR, E2F1, FOXP1, OGFRL1, POU3F1, NCAPH2, SSR4, PPM1M, LIG1, KRTAP4-9, ZNF148, HMGB2, GTSF1L, LIN54,
RAD54L, ACER3, ANKRD35, BLTP2, ADIPOR2, HSPA8, ATP5ME, FASTKD2, CA4, MRPS24, HGH1, ARAF, KIF11, SRPRA, HACD2, CGGBP1, IPO8, URI1, TRMT112, NDUFB11, BZW2, ZSCAN22, BCAT2, REEP4, HELLS,
MRPS15, CDCA3, KDELR1, ARGLU1, EPHA1, CPT1A, HLA-DOB, MAP7, MLLT10, PGRMC2, PPP1R9A, FGD4, EBF1, TTPA, CDS1, SYNCRIP, SLC71A1, MCM2, HCFC1, DIAPH1, SLC35A3, ZNHIT3, COLGALT1, DPP4, TECR,
EMG1, TRPS1, DPY19L1, AXIN1, FASTKD4, HMGCR, CYP7B1, PDCD2L, PANK1, B9D1, EVC, SLC12A7, USH2A, FIGNL1, TTF2, TSR2, CAPN10, TLE5, SPINT2, IFT25, ATAD1, WDR13, SUSD4, BRCA2, CLCF1,
MKI67, FBXO22, SMYD4, MTUS2, TDH, GART, P2RX7, GPAT2, ZMYND11, L3MBTL2, ECI1, CLSTN3, PC, CLGN, MCM3, SREBF2, DLL1, LAMTOR2, HNRNPA2B1, FSAF1, MAP3K12, SH3D19, ZNF445, HAGHL, MFNG,
MRPL4, GINS2, DGKZ, MRPS14, CAPN5, PNPLA6, SNRNP48, IFITM1, NEUROD1, MIF, NELFA, PORCN, TAMM41, SLC25A39, HSF1, FKBP2, ARHGEF39, NIPBL, RBM4, PLP1, MACO1, PARVB, MAT2A, SPRED1, CNGB1,
PRP4K, TAMALIN, PACC1, ACAA2, SHMT1, TUBGCP5, TMEM40, VDAC1, FBXL3, PITPNC1, AQP3, INA, RABEPK, TTF1, DANCR, PLXNA3, TSEN2, CAPS2, FZD7, TMEM231, SLC35A1, TRMT1L, SYBU, NDUFAB1, PHF20,
SCAF8, SNORD104, PCMTD1, UNG, RBM3, GHRL, RPL41, PIN1, GBX2, SYT16, NDUFA7, EEF1AKMT1, HNRNPUL1, LOC285423, PKP3, YIPF5, INO80E, ABTB3, CBFA2T2, ELOVL5, UMPS, TLCD4, NUSAP1, NADK, XYLT2,
NSL1, ELOB, CENPA, ATR, ATP2A3, GLRX3, MSH3, JADE1, WDR5, CHD4, GAS5, SLC2A3, CLUH, MRPS5, THNSL2, ELAC2, SUV39H2, SUPT6H, SEMA3F, KHDC3L, LIPC, TRAF2, SLCO1A2, PTTG1, PSMB3,
TRAPPC2L, PTGES2, ECI2, RPL5, COX7A2, INTS3, PDE1B, RPS27, IGBP1, DDHD2, POM121, DHRS3, SOX1, TFDP2, GSPT1, SLC12A5, FGF17, IL7R, LARP1, FMN2, GET4, LMX1A, FAM169A, SLC37A1, RBX1,
KLF4, MRPL20, RPS8, LETM1, RPRD2, PTPRF, GNA12, DNAJC1, ADD3, NANOG, SERPINI1, SLC18B1, CNOT6L, PPIH, ETL4, MFF, TSPOAP1, DDX11, SULF2, ITCH, SART3, GABARAPL2, PLA2G15, INPP5B, CENPV,
UTP14A, NUP85, CUX1, ROR2, NIPSNAP1, ZNF667, S100PBP, GCAT, FHIP1B, DDX43, GPR143, EXOSC4, TRIM13, PGAP2, SGPL1, CLIP4, DIDO1, KDM2B, ARHGAP4, BUB1, OTX2, CISD1, FGF8, CHPT1, SOCS2,
ZFP42, CDKN3, ARMC9, EIF2D, PLCD1, CTDSPL2, ICAM1, MTFR1

Set: zfx_17448993_embryonic_stem_cell_lof_mouse_gpl1261_gds2718
Study: GDS2718
Link: http://www.ncbi.nlm.nih.gov/geo/query/acc.cgi?acc=GDS2718
